# CTTNBP2

Organism: Homo sapiens
Source: Harmonizome dataset LINCS L1000 CMAP CRISPR Knockout Consensus Signatures
Set type: gene perturbation
Association: gene-gene associations by differential expression of gene A following perturbation of gene B
Measurement: gene expression by L1000 assay

cortactin binding protein 2. This gene encodes a protein with six ankyrin repeats and several proline-rich regions. A similar gene in rat interacts with a central regulator of the actin cytoskeleton. [provided by RefSeq, Jul 2008] (NCBI Entrez Gene Database, 83992)

Increased expression (250):
SCD, RPS4Y1, RPA3, DCXR, TMT1A, FGFR3, CDCA4, FASN, BEX1, ZBTB18, ACAT2, NTS, SORD, BIRC5, OIP5, SPC25, AKAP7, NHERF1, PRIM1, CHEK2, PLPBP, NRN1, GLUL, POLE2, TMEM38B,
MAP2K6, HAT1, NR2F1, PRDX2, NUP37, IGFBP5, OLFM1, CETN2, SET, CD2, ARL3, COMMD10, CCNA2, DHRS3, CTNNAL1, EIF1AY, THYN1, RNASEH2A, KIF20A, RMI1, ALDOC, NEK2, IFRD2, HAUS4, KIF18A,
DCK, RCN2, NUP85, DLGAP5, ASH2L, TFDP1, DHCR24, LRIG1, B3GNT1, ECI2, PBX1, KDM5D, GPC3, TFF3, GCA, DEK, NME4, SORL1, ESD, HADHA, NUSAP1, STXBP2, MYBL2, RPS6KA1, LOX,
MSX1, FLOT2, CEP70, LTA4H, FABP1, GPM6A, CASP2, ADD3, PSRC1, CCNF, ADH5, CDCA3, MMP12, AGT, CRLF1, PITPNC1, TDP1, CDH3, PAK2, SPARCL1, CARMIL1, PTGES3, ENO2, LIG1, ITGAE,
SYBU, CIAO3, MAT2B, HILPDA, STOM, ANP32A, HSD11B1, LMNB1, LRRN3, SLC25A15, ID1, PRDX3, NEIL3, ALDH6A1, TMEM204, LAGE3, LBR, IMPA2, CHKB, NQO2, MTARC1, CDC25C, KIF15, HSDL2, NUCKS1,
SERPINE2, CCKBR, HPF1, FBXO5, COQ2, PPP2R5C, SMC2, MYL6B, TBC1D16, TPGS2, HMGB1, TSPAN6, GATD3, ABHD10, ERAP2, NDN, NCAPH, DHCR7, MSMO1, GPA33, UNC119B, CNOT8, PCYOX1L, C1QBP, LMO3,
RUVBL1, MRPS7, BDNF, ALPL, PSIP1, ACTR6, RHOT1, EPHB2, H1-10, SLC35A5, MTARC2, ASF1B, CST3, DCPH1, FABP7, MPO, ACYP1, FANCI, ATF1, LTBP1, FKBP5, TMEM106C, TRMT5, COMMD8, CRLF3,
RHOA, C7, GPN3, VBP1, TMX1, PDIA3, CCP110, BDH1, RAD23B, MRPL58, NCAPD2, IFT52, PSMD10, GLB1, MRTFB, FBXW2, SUB1, EXO1, LSM2, TMEM50B, GEMIN2, MECOM, PXMP2, SPAG5, RMND1,
PAICS, ERLIN2, ELOVL6, MRPS18B, FABP6, NSL1, LYZ, FOXF1, FABP4, TMEM14A, CD302, PRMT1, DDHD2, SLC5A6, NELL2, MYO5C, MDFIC, PRKAG1, PARPBP, MAD2L1, IMPDH2, BUB1, PTCH1, KIF14, CDC7,
AMD1, UBE2N, MSL1, EAPP, AGPAT1, ASNSD1, DAXX, SIVA1, BCL11B, CENPX, CXADR, TMEM106B, CAAP1, FAM184A, KIF23, GSTO1, RSL24D1, GTPBP8, PAX6, PLK1, GGH, PAFAH1B3, RAB4A, FKBP3, ENPP2

Decreased expression (250):
IFI27 KRT14 MX1 SSBP2 XIC AMIGO2 HMOX1 HSPA1A TFPI2 IFI44L ISG15 CRYAB PLK2 INAVA NEAT1 CTSD KRT7 STK26 GADD45A MMP7 IFI6 IFIT1 NT5E SCGB2A2 CDKN1A
PHLDA2 SNAI2 PDZK1IP1 FTH1 SCGB1D2 TUFT1 AHNAK2 GPNMB SGK1 PLAAT3 SCGB2A1 PEG10 CXCL10 SERPINB2 KRT23 TM4SF1 MX2 DUSP5 IRF7 CTSH HSPA6 S100A11 MFAP5 PERP DNAJB2
ARMCX1 LAMC2 SCPEP1 DPP4 IER5 HSPA2 MVP MIR22HG INPP4B APOD KRT17 QPCT TIPARP MLPH SIK1 IFI44 RSAD2 CTSA GCNT3 DEFB1 CTSK EGFL6 JUP IFIT3 RFTN1
CPM AZGP1 AHR PLEKHM1 FRMD4B SPON2 WT1 RELB IRF9 ECM1 IL32 PARP12 ALOX5 AKR1B1 TRIM29 SLC2A6 LYPD3 LAMB3 ASS1 GAREM1 GPR137B LY6E CST6 ANXA4 MMP1
TXLNA DAPK1 COCH ANPEP IFIH1 TSPAN15 NOTCH2NLA LAD1 SULT1C2 CRABP2 SQSTM1 JAG1 DCN OAS3 PPP1R15A TUBA4A PTK2B TACSTD2 GLS TNFRSF10B RNASE1 AIM2 DDX60 TRIB1 CD55
MME CXCL11 UCHL1 VNN1 LSM5 CCND3 HPGD MXRA5 CYB5R2 PELI1 VPREB1 ARHGEF7 CAPN3 ABCG1 MAF AMOTL2 SMPDL3A KRT16 LAT2 HDAC9 MBNL2 ELF4 IGF2R PLAU MUC5B
NPC1 LCN2 OAS2 CLTB SAMD9 KLK5 MYC RRAGC BIK OPTN UBE2L6 KLF6 SLC7A5 MFAP3L SMAD3 TGFBI HTRA1 NOTCH1 OAS1 AKAP9 BEX4 MT1E THBS2 ZBED2 RUNX3
KRT6A SFN XPO7 MET ZNF91 CTSE CHST15 GABRP EXT1 PPP1R16B MITF IPO13 SLC34A2 LMNA TGFA EIF2AK3 WASL MIA SLC2A1 CCN3 TAP1 LRP4 SGCE HERC6 OLFML1
ZNF706 PPFIBP1 TXNRD1 HSD17B2 GOLGA8H RAB9A SCAF4 CALML5 ADAMTS5 POLDIP2 ITGA3 UBR4 CYP4B1 GSDME TCN1 BTG2 TNFSF10 MYO6 H2BC5 CXCL2 VCAM1 CA2 SP100 TGFBR3 TNFRSF21
DDIT4 UPP1 ALAS1 CXCL5 SLPI VAMP1 SMURF1 EGR2 OSR2 TIMP1 AKR1B10 NEU1 MICAL1 NPIPB3 RRAD EPB41L3 MYRF DEGS1 SLC39A8 RALA GSDMB GULP1 RBPMS RGS16 KLF5

Link: https://ncbi.nlm.nih.gov/gene/83992
